Set: Hydroxyfasudil_LS 180
Species: Homo sapiens
Database: Harmonizome dataset Tahoe Therapeutics Tahoe 100M Perturbation Atlas
Description: Hydroxyfasudil perturbation in LS 180 cell line (Tahoe Therapeutics)
Set type: drug perturbation
Association: gene-drug perturbation associations by differential expression of gene following drug perturbation
Measurement: gene expression by RNA-seq

Increased expression (100):
HSP90AA1, MUC6, FTH1, TPT1, RPS12, RPS8, RPS6, ITGB4, HSPA8, SRRM2, RPL9, MUC5AC, SQSTM1, GPRC5A, SLC2A1, EGFR, CEACAM5, ONECUT3, ALCAM, RPS19, ACTG1, NUPR1, EEF2, HSP90AB1, LGALS3,
FAT1, RPL37, EPHA2, RPL26, MUC5B, RPS3, HSPD1, LAMB3, KLF6, IFIT2, RPL13A, RPL23, MARCHF3, LOC102724023, RPL37A, PPP3CA, CALB1, PLXNB2, CD9, RPL27, MYL6, PABPC1, RPS26, SORL1, MUC17,
H1-0, RPSA, ENO2, GRB10, RNF213, FOSB, PTPRK, LENG8, SOX4, JUN, MT2A, NCOR2, GULP1, EXT1, LAMA4, AKAP13, PDE10A, PTPRB, RPS14, POLR2A, DNAJB1, INSR, EIF4A1, ABCA2, MYOF,
ENO1, UBB, RPL28, SOX9, HLA-A, BACE2, EMP1, SERPINE2, AGRN, RPL11, LRATD1, ARHGAP6, DIAPH1, PPP1R15A, RPL3, KLK10, PLEC, KRT8, MRPS6, PTPRF, KAZN, UNC13B, FLNA, SLCO1B3-SLCO1B7, RPLP2

Decreased expression (100):
- GAPDH (glyceraldehyde-3-phosphate dehydrogenase)
- HSPA5 (heat shock protein family A (Hsp70) member 5)
- PTMA (prothymosin alpha)
- HSP90B1 (heat shock protein 90 beta family member 1)
- GPHN (gephyrin)
- ITGA6 (integrin subunit alpha 6)
- SLC7A11 (solute carrier family 7 member 11)
- RBM39 (RNA binding motif protein 39)
- RPS2 (ribosomal protein S2)
- EPCAM (epithelial cell adhesion molecule)
- NPM1 (nucleophosmin 1)
- GOLGA4 (golgin A4)
- ZFAND3 (zinc finger AN1-type containing 3)
- CLTC (clathrin heavy chain)
- DSPP (dentin sialophosphoprotein)
- SCD (stearoyl-CoA desaturase)
- LMO7 (LIM domain 7)
- PPP2R2A (protein phosphatase 2 regulatory subunit Balpha)
- DSG2 (desmoglein 2)
- MDM2 (MDM2 proto-oncogene)
- YWHAZ (tyrosine 3-monooxygenase/tryptophan 5-monooxygenase activation protein zeta)
- MED13L (mediator complex subunit 13L)
- EIF4G2 (eukaryotic translation initiation factor 4 gamma 2)
- ITGB1 (integrin subunit beta 1)
- CANX (calnexin)
- NCOR1 (nuclear receptor corepressor 1)
- HSD17B12 (hydroxysteroid 17-beta dehydrogenase 12)
- DSCAM (DS cell adhesion molecule)
- GFPT1 (glutamine--fructose-6-phosphate transaminase 1)
- GMDS (GDP-mannose 4,6-dehydratase)
- GARS1 (glycyl-tRNA synthetase 1)
- PUM2 (pumilio RNA binding family member 2)
- APBB2 (amyloid beta precursor protein binding family B member 2)
- SETD5 (SET domain containing 5)
- SPAG9 (sperm associated antigen 9)
- RAB1A (RAB1A, member RAS oncogene family)
- HNRNPU (heterogeneous nuclear ribonucleoprotein U)
- RNF145 (ring finger protein 145)
- RAB10 (RAB10, member RAS oncogene family)
- LRBA (LPS responsive beige-like anchor protein)
- HNRNPA2B1 (heterogeneous nuclear ribonucleoprotein A2/B1)
- SPTBN1 (spectrin beta, non-erythrocytic 1)
- TM9SF3 (transmembrane 9 superfamily member 3)
- TFRC (transferrin receptor)
- ARL15 (ARF like GTPase 15)
- KDM3A (lysine demethylase 3A)
- CTNNB1 (catenin beta 1)
- EREG (epiregulin)
- INSIG1 (insulin induced gene 1)
- TNFRSF10B (TNF receptor superfamily member 10b)
- UBA6 (ubiquitin like modifier activating enzyme 6)
- ANXA2 (annexin A2)
- TBL1XR1 (TBL1X/Y related 1)
- CALM2 (calmodulin 2)
- TARS1 (threonyl-tRNA synthetase 1)
- WAC (WW domain containing adaptor with coiled-coil)
- XPO1 (exportin 1)
- UBE2H (ubiquitin conjugating enzyme E2 H)
- ATP1B1 (ATPase Na+/K+ transporting subunit beta 1)
- VMP1 (vacuole membrane protein 1)
- GSK3B (glycogen synthase kinase 3 beta)
- IARS1 (isoleucyl-tRNA synthetase 1)
- PSAT1 (phosphoserine aminotransferase 1)
- BIRC6 (baculoviral IAP repeat containing 6)
- EPRS1 (glutamyl-prolyl-tRNA synthetase 1)
- PTBP3 (polypyrimidine tract binding protein 3)
- RAB3GAP1 (RAB3 GTPase activating protein catalytic subunit 1)
- NAMPT (nicotinamide phosphoribosyltransferase)
- NIPBL (NIPBL cohesin loading factor)
- ASPH (aspartate beta-hydroxylase)
- AP3B1 (adaptor related protein complex 3 subunit beta 1)
- SSR1 (signal sequence receptor subunit 1)
- ARHGAP26 (Rho GTPase activating protein 26)
- SBF2 (SET binding factor 2)
- PKM (pyruvate kinase M1/2)
- TAF15 (TATA-box binding protein associated factor 15)
- TXNRD1 (thioredoxin reductase 1)
- PAPOLA (poly(A) polymerase alpha)
- NFIA (nuclear factor I A)
- HSPA9 (heat shock protein family A (Hsp70) member 9)
- COG5 (component of oligomeric golgi complex 5)
- ROCK2 (Rho associated coiled-coil containing protein kinase 2)
- RBPJ (recombination signal binding protein for immunoglobulin kappa J region)
- LDHA (lactate dehydrogenase A)
- EIF4A2 (eukaryotic translation initiation factor 4A2)
- PCDHB16 (protocadherin beta 16)
- ACTR2 (actin related protein 2)
- AGR2 (anterior gradient 2, protein disulphide isomerase family member)
- KDM7A (lysine demethylase 7A)
- ITPRID2 (ITPR interacting domain containing 2)
- ARIH1 (ariadne RBR E3 ubiquitin protein ligase 1)
- TAOK1 (TAO kinase 1)
- SLC12A2 (solute carrier family 12 member 2)
- CALR (calreticulin)
- FNDC3B (fibronectin type III domain containing 3B)
- ZNF207 (zinc finger protein 207)
- EIF1 (eukaryotic translation initiation factor 1)
- PAFAH1B1 (platelet activating factor acetylhydrolase 1b regulatory subunit 1)
- HNRNPK (heterogeneous nuclear ribonucleoprotein K)
- KIF5B (kinesin family member 5B)
